Gene set: BRD-A61470182_N-FORMYLMETHIONYLALANINE_VCAP_24.0_h_10.0_um
Species: Homo sapiens
Database: Harmonizome dataset LINCS L1000 CMAP Signatures of Differentially Expressed Genes for Small Molecules
Set type: small molecule perturbation
Association: gene-small molecule associations by differential expression of gene following small molecule perturbation
Measurement: gene expression by L1000 assay

Increased expression (10):
TPD52, LIMCH1, TIMP1, IRS2, IRAK3, ZBTB18, SPARC, SH3BP4, PRR15L, ALOX5

Decreased expression (12):
SERPINB2 SERPINB3 CA12 PTN FBXO11 FABP5 VWF CADM1 COL15A1 CD93 ANK2 DUSP5
